Organism: Homo sapiens
Source: Enrichr library RNAseq Automatic GEO Signatures Human
Set type: genes differentially expressed between conditions of a GEO RNA-seq study

Up-regulated or higher (250):
ABCA5, ABCA9, AC000367.1, AC024560.3, AC092881.1, ACOT11, ADAM32, ADAMTSL3, ADCY2, ADGRV1, AHSA2P, AKR1B15, AL023806.1, ALDH2, ALG11, ALOX12P2, ANKRD36, ANKRD36B, ANKRD36BP2, ANKRD36C, AOPEP, AP000769.1, APOL4, APOL6, ARHGAP11B,
ASB3, ASPA, ASTN2, ATP9B, ATXN3, B4GALNT2, BAZ2B, BLOC1S6, BMS1P22, BRD10, BX004987.1, C2orf92, C4BPB, CACNA1A, CACNA1D, CAPS2, CCDC122, CCDC125, CCDC144A, CCDC144BP, CCDC144NL, CCDC169, CCDC171, CCDC30, CCDC66,
CCDC80, CCNL1, CCT6A3P, CEP295, CEP43, CEP95, CFAP251, CFAP44, CFAP54, CFAP69, CH17-472G23.2, CHD2, CHP2, CIITA, CLEC2D, CLK4, CLN5, CMYA5, CNTRL, CPLANE1, CSPG4P12, CTD-2311M21.2, CTD-2554C21.2, CYB5R4, CYP19A1,
CYP3A5, CYSLTR1, DDHD1, DELEC1, DLEU1, DMTF1, DNAJC10, DPH6, DPY19L2P2, DST, DYNAP, EFHC1, ERVW-1, FAM228B, FAM241A, FBXL2, FBXO15, FCRL5, FER, FGF13, FNTA, FRA10AC1, FRK, FSIP2, GADL1,
GARNL3, GLIPR1, GOLGA2P5, GSTM2, HECTD2, HELB, HERC2P9, HLA-DQA1, HLA-L, HNRNPA1P54, HSPD1P11, IGFL4, INO80C, INTS6, INTU, JAK2, KATNAL2, KCNB1, KCNMB3, KIAA0825, KIAA1328, KIN, KLF8, KLRD1, KPNA5,
KTN1, KYNU, LHFPL5, LHX4, LRP1B, LRRFIP1P1, LRRK1, LUC7L3, MAB21L3, MALRD1, MARCHF1, MCF2L2, MIPOL1, MORC4, MPV17L, MRNIP, MSH5, MTAP, MX2, MYEF2, MYLK, MYLK3, N4BP2L2, NABP1, NAIP,
NEDD4, NEGR1, NEMF, NFKBIZ, NKTR, NOPCHAP1, NPIPB4, NPIPB5, NSUN5P1, ODF2L, OLA1P3, PARP15, PARP8, PCDHA4, PCF11, PDE5A, PDXDC2P, PFN1P2, PLCB4, PLEKHA5, POLR1HASP, POTEC, POTEI, POTEKP, POU5F2,
PPP4R1L, PTBP2, PTPN20, PUS7L, RABGAP1L, REL, RP11-1023L17.1, RP11-1023L17.2, RP11-10O17.1, RP11-124L9.2, RP11-308D16.2, RP11-419C5.2, RP11-455G16.1, RP11-504P24.3, RP11-646I6.3, RP11-848G14.5, RP11-98J23.1, RPAP2, RUFY2, SDHAP1, SHISA9, SHPRH, SLC27A5, SLC2A5, SMG1P1,
SMG1P4, SMG1P5, SMG1P7, SOD2, SPATA6L, STAG3, STK33, SULT1B1, TBC1D32, TBC1D8B, TEX9, TFPI, THOC1, TIGD1, TMEM182, TMEM212, TMEM45A, TOGARAM2, TPH2, TPTEP1, TRAPPC3L, TSHZ2, TTLL3, UNC80, USP15,
VPS13B, WDPCP, WDR27, WHAMMP3, WTIP, XAF1, XRCC2, ZC3H11D, ZFC3H1, ZNF117, ZNF224, ZNF26, ZNF333, ZNF37A, ZNF37BP, ZNF471, ZNF493, ZNF519, ZNF670-ZNF695, ZNF780B, ZNF788P, ZNF814, ZNF83, ZNF891, ZSCAN30

Down-regulated or lower (250):
CFL1, TSR2, TUBB3, RPL15, TSEN34, RAB1B, UBA52, RNF5, COPZ1, BANF1, AP2M1, HIGD2A, NDUFA13, GET3, RHOC, NBL1, ELOB, RPS4X, AP1S1, CRABP2, ATG101, EI24, COX6B1, MIF, MRPL37,
EEF1G, CKS1B, VAT1, SF3B5, CHRAC1, MTATP6P1, CLIC1, RPL35, NDUFAB1, EIF5A, TXN, HINT1, SDHB, TOMM22, PRELID1, TMEM203, LSM4, MT-ND3, RPL36, INO80B-WBP1, RHOA, RPL8, H4C3, FIS1, NHP2,
THAP11, YBX1, RPS15A, CAPNS1, DNAJB1, RPS2P5, LITAF, RPS5, ATP6V1E1, NOP10, LAMTOR2, RPL18A, CRABP1, MRPL11, COPE, DAD1, H1-10, NDUFA8, RP11-572P18.1, PSMD8, UBL4A, PSMB5, RPLP0, RPL18, UBB,
RPL9P8, RAB3D, FTH1, NRSN1, MRPL28, EEF1B2, AC005943.2, RPL13A, NDUFS5, CITED4, SOD1, PRDX5, MT2A, PRDX2, FLOT2, CLTB, PSMC4, ATP6V0C, RAB5C, RPS27, HSPB1, RAB5IF, PHB1, AURKAIP1, SNU13,
UBE2S, RPL4, RPS12, H4C11, MDH2, ATP6V0E1, H2BC6, CHP1, PYCARD, ECHS1, EIF4EBP1, PPP1CA, COX14, GNAI2, ACTB, TMSB10, CHCHD2, TBCB, COXFA4, ATP5MC2, RPL12, GNA11, AL513122.2, ICMT, RPS28,
FTL, TNNT1, ACTG1, OST4, RPS3A, UQCRQ, UQCR10, ARPC1A, MRPS2, AP1M2, BUD31, MZT2B, CACNG4, PAFAH1B3, MT-ATP6, PLLP, RPL30, EIF6, ROMO1, S100A11, RPL27, NME2, PSMA7, PTMS, SMIM26,
RPL19, PPEF2, PSMB6, SH3BGRL3, GNB1, PSMB3, MRPL41, RPL29, RPS14, PSME1, TAGLN2, PTMA, MRPL54, RNF187, FKBP8, IDH2, LAGE3, NME1, NDUFB11, TMEM14C, NDUFA1, CTNNBIP1, ATP6V1F, RPS20, SCAND1,
MYL6, LGALS1, HSD17B10, RPS2, SUMO3, TRMT112, H1-0, SNRPD2, RPLP2, UBL7, RPL3, SIAH2, RPL34, SUPT4H1, SPR, UQCRC1, PDLIM1, CALM3, SNAPIN, NIPSNAP1, AKR7A2, RPS13, RPS19, RNF11, SRP14,
MEX3D, ALYREF, FBP1, ARF3, AP2S1, RPL39, ATP5ME, RPS8, GABARAP, MRFAP1, CSTB, RPS10, PEBP1, POLDIP2, ILRUN, RPS11, SNRPB, TOMM6, SSRP1, LAMTOR1, ATP5MF, BASP1, H3C10, BLVRB, BRK1,
RPL26, DYNLRB1, S100A16, ARF1, ERH, MT-CO2, RPS6, BLVRA, RPL11, SNX12, FAU, PFN1, C19orf33, LDOC1, PARK7, SZRD1, EIF3I, SNRPC, RPL35A, ALKBH5, RPS15, S100A14, IFITM3, RPL24, SNX3

Gene set: Net-Cage Characterizes Topology Transcribed GSE118075 1
Study: GSE118075
